Gene set: CPC012 PHH 24H-BRD-K72238567-10.0
Species: Homo sapiens
Database: Enrichr library LINCS L1000 Chem Pert
Set type: genes differentially expressed after treatment with a drug or compound
Resource: https://clue.io/

Up-regulated or higher (93):
DLX5, KCNJ12, TBC1D1, TAF11, CD44, NUDT2, EPS8, CCR9, ACAA2, CYP1A2, UCP3, ATXN2L, NRXN2, MVB12B, FBLN2, ADAM17, IDH2, NPY, TM4SF1, CLOCK, PRAMEF11, LMO4, CGA, ARHGAP22, BBIP1,
NPAS2, EHD3, ADRB3, TLR5, ARSD, MARF1, GOLPH3, ALOX5AP, LDB3, ULK2, HSPG2, COCH, PROM1, CCPG1, NRSN2, IL12A, NRTN, WWC2, ITIH4, ABCC8, ICAM2, CREM, ALG12, NR4A3, PRAMEF12,
ENOPH1, CROCCP3, MAPKBP1, FBLN1, KIAA0509, PRDM16, NR0B2, HAX1, PPP2R5D, ALDH3A1, BLK, ITGB5, GJB5, ANAPC5, ANK1, PMP22, NR0B1, F7, AAMP, ABCB9, LOXL2, EXOG, NPBWR2, NOVA1, CHRD,
LAMP2, FERMT2, KRT5, APAF1, DAPK1, PTMA, PLEKHH3, TMEM156, ITSN1, ALDH1L1, ARID1A, ASIC2, ID4, COPZ1, ARHGAP19, APOE, KCNMA1, IDH1

Down-regulated or lower (98):
CREB3L1, C6orf62, ADD3, ATXN7L1, CLEC7A, RHOA, CYP3A43, RAB27A, ABHD2, ARHGAP33, BFSP1, DHRS2, EIF5A, BAZ2A, CEP83, CADM3, CA12, C1QBP, ARHGAP28, ELK1, DVL2, GAR1, CRB1, AOX1, CAPN1,
DYRK1B, CKLF, ADGRE5, AURKA, KIF5C, CELF2, DOK4, COL1A1, EMX1, PAK6, CILP, CCHCR1, SCP2, SPAG1, USP14, CLPP, ACO2, BAX, ERAP1, ANXA11, ARID5B, APEH, GNG5, ATG9A, CREBBP,
IFNA2, CD86, NUP133, IL4R, HBB, RPP38, ATP9A, HLA-DMA, FCAR, ZNF862, HTATSF1, VPS28, PLS1, ACSF2, BTC, CLN3, BAD, UBE2J1, ZNF821, SMARCD2, GPRASP3, CIAO3, OGFOD2, LINC01565, OXA1L,
CACYBP, SBSPON, EML3, DGAT1, FAM120A, GABBR1, CDK16, PIGF, CCNA2, CNOT6, BMAL1, RAB21, ADCY2, EDN1, CENPC, ASCL1, DNM1, DHTKD1, CASKIN2, STAT5B, HOOK1, ZW10, ZNF83
